Zfp335 KD mouse GSE36384 sample 1405
Mus musculus, Enrichr library Gene Perturbations from GEO

Study: GSE36384
Set type: genes differentially expressed after knockdown, knockout, mutation or overexpression of the named gene
Resource: http://www.ncbi.nlm.nih.gov/geo/

Up-regulated or higher (313):
Tyrobp Snrk Cfap36 Deup1 Pde6h Cdk1 Mcam Gyg1 Xpnpep1 Cd34 Fam98b Cpt1a Slc30a4 Appl2 Clu Klf6 Bnip3 Ak7 Lmo2 Ralb Golm1 Prom1 Ttyh3 Usp6nl Psat1
Dusp1 Col4a2 Fstl5 Jun Pls3 Lrrc23 Lgalsl Tmem170b Itga6 Slc16a7 Ivns1abp Tafa2 Zfp36 Retreg1 Hnrnpa3 Dennd2b Slc3a2 Snapc1 Nfkbia Mfsd2a Glra2 1200015M12Rik P2ry12 Evi5 Tiprl
Cndp2 Pacsin2 Epc2 B4galt1 Rnase4 Serinc3 Fcer1g Abcd3 Gcsh Npl Rab5a Hadh Pxdc1 Wdfy2 Plpp3 Cldn12 Itgb8 GM19558 Anxa2 Apod Ccno Phyhipl Hspa2 Chordc1 Anxa3
Pkig Lyz2 Chst1 Pglyrp1 Cetn2 Dynlt3 Wtap Kdr Tox3 Ctla2a Fat1 Lamp1 Ldha Mocs2 Eno1b Cd200 Gsta4 Ccn2 Rhoq BC028528 AU021092 Rgs10 Tmx1 Sptan1 Gprasp2
Ccn1 Rsph3b Kcnj10 Fnip2 Insig1 Anxa5 Adgrl4 Ramp2 Pmaip1 Tjp1 Gnai2 Tpm4 Ly6c1 Hes5 Ctss Ubc Rab21 Glud1 1700065D16Rik Pltp Nptn Slco1c1 Pdcd5 Nckap1 LHFP
Srp19 Ccdc157 Naf1 Cfap263 Nr2f1 Igfbp7 Rbms1 Fubp3 Rnaset2a F2r Ctsl Arrdc3 Slc30a1 Reep1 Mcl1 Chchd10 Cfap126 Lxn Col4a1 Kcnk2 Osbpl8 Pttg1ip Hprt1 Tmem237 Serpine2
Ift140 Ifrd1 Morf4l2 Apold1 Bcap31 Rhoj Lamp2 C78339 GM19831 Fgfbp3 Slc39a8 Hspa1b Pnp Ly75 Mlc1 H1f2 Riiad1 Sptssa Gm2897 Ccl3 Enkur Mt2 Dync1i2 Pim3 Man1c1
Ly86 Scp2 Pdk4 Dynlrb2 Slc71a2 Tek Sat1 Dsel Gnai1 Mt1 Atp6ap2 Hspa5 Kctd12 S100a11 Ttc13 Arxes1 Alyreffm10 Rhob C79246 Efhd2 Nme5 Myb Pdgfc Abcg2 Tax1bp3
C1qb Atp11b Basp1 Egr2 3930401B19Rik Fkbp9 Sox2 Pald1 Pros1 Lgmn Fcgr3 Nkain2 Snhg8 Gpi1 Akap12 Elovl5 Vim Hmgcs1 Aldoa Otud1 Extl2 C1qc Wwtr1 Rapgef2 Mbtps2
Sparcl1 Rell1 Smpdl3a Ca2 Cyfip1 Dennd5a Dnajb9 Vcl Zbtb11 Cdk19 Zmpste24 Lratd2 Gpr34 E430024C06RIK S100a9 Phlpp1 Tprg1l Sparc Kcnc2 Taf13 Degs1 Wdr7 Glo1 Gja1 Gnl2
Nap1l3 Ccna1 Sec23a Pmp22 Tmem68 Rbm45 Rheb Aplnr Sqle Mid1ip1 BC010981 Cav1 Ctnna1 Pdpn Rps8 Gm3150 Bhlhe40 Cd83 Mpeg1 Hey1 Cdc42ep3 Ptdss1 Mest Leng8 Lrp10
2700079J08Rik 2310022B05Rik Cdh11 Amotl2 Minar2 Slc7a5 Rsph1 Ier3 Egr1 Hba-a2 B230337E12Rik Septin4 Cav2 A330033J07Rik Asah1 Marchf8 Snx2 Slc38a5 Csf1r 1200016E24RIK Esam Hexb Gltp Gng12 Ginm1
Slc2a1 Mrpl39 Fosb Akirin1 Fos Smim13 Spa17 Srgn Gm4354 Hbb-b1 Id4 Idi1 Edem3

Down-regulated or lower (287):
Rpl14-ps1, Id2, Mdh2, Cck, Selenoh, Prmt1, Rps24, Erdr1x, Magoh, Rpa3, Erh, Rpl13a, Lmnb1, Naca, Ubb-ps, Gm8203, Mn1, Bnip3l, Cdk4, Ilf2, Ttr, Ppia, H3f3a, Cox6b1, 2900092D14Rik,
Skp1, 1700049E17Rik2, Snrpd2, H3f5, Uchl1, Btf3, Gm2710, Gm20777, Rpl7, Midn, Rps6-ps4, Rex2, Sec61g, Birc5, Cited2, Fth1, Rpl23a, Rpl11, H2ac25, Ppp2r2b, Atp5po, Rps6-ps2, Dlx2, Nme1, Ralyl,
Rtn1, Mat2a, Eif5a, GM20213, LOC100504128, Rnd3, Gm14399, GM20249, Crmp1, Eif4b, Rps3a1, Ctxn1, Rpl22, Hmgn2-ps1, Rplp2, Ctbp1, Rps27a, Gm20747, Gm10923, BC094435, Dlx1, Nsg2, Gng3, Pdzd4, Tubb4a,
Gm12508, 9230108I15Rik, Gm17748, Negr1, Smarcd3, Hmgb3, Ftl2-ps, Sinhcaf, Rps14, Nnat, Lyrm4, Tubb3, Astx5, Snhg12, 1700091H14Rik, Rpl12, Maged1, Rps12, Abracl, Hmgb1l, Selenow, Ccl27al, Dlx6os2, Rps19, Gm5805,
Coxfa4, Mims2, Rpl38, Ckb, Cox4i1, Gm17750, Smim48, Gm5643, Hmgb2, Rpl3, Sod1, Mir124a-1hg, Rpl28, Nop10, 2810037O22Rik, Rpl35, Sertad4, Rps3, Dcx, Pdxp, Rps15a, Jpt1, Maz, Rps23, Snrpd1,
Psmd8, Pou3f2, Ppp1ca, Rps26, Rpl17-ps9, Nrn1, U2af1, Rpl7a, Tmsb10, Rpl9, Gm10335, Tubb5, Cox6a1, Cdkn1b, Tubb2a-ps2, Tmsb4x, Nudt3, Stmn3, Rpl6, Mdk, Rsl24d1, Insm1, Usp22, Dlx1as, Actb,
Atp5mc3, Ubald2, Pfn2, Romo1, Ptma, Wdr82, Gadd45g, Rpl18a, Mpped2, Gm8225, LOC100048552, LOC100045848, Gm6402, H3f3b, Rps10, Tuba1b, Eif3i, Rpl19, Snrpd3, Gm15085, Chchd2, Luc7l3, Nrp1, Mir682, Qrich1,
H2az1, Rps9, Bzw2, Igfbpl1, Fau, Rpl26, Prr3, Nfix, Uqcrh, LOC100503721, Scg5, LOC100503186, H2ac23, Calr, Nyap1, Psma5, Islr2, Nap1l1, Rplp0, Ftl1, Gm10269, Nap1l4, Tubb2a, Gm12191, Grcc10,
Rpl32, Neurod2, Rpl17-ps10, Rack1, Hnrnpa1, Calm2, Snrpf, Tbcb, Cd24a, Rpl10, Sox11, Fxyd6, Rps15, Gm16409, Spp1, Rpl37a, Zfas1, Macroh2a2, Ddit4, Ndufv3, Nme2, Rpl8, Vdac3, Bud31, Rpl39-ps1,
Stmn2, Nrep, Dbn1, Neurod6, Rpl36a, Rpl10a, Rpl5, Cdk2ap1, Tubb6, Rpl27, Mrfap1, Mtch1, Snrnp27, Rps13, Trank1, GM19879, Gm14419, Rps5, H1f0, Celf3, Eif2s3x, Eomes, Psmb6, 4933438K21Rik, Rps16-ps2,
Rps18-ps6, Ubqln4, Stmn1, Marcksl1, Rpl21, Myt1, Ccnd2, 1700040G22Rik, Rpl34, Rps2, Aimp1, Trim17, Cox7a2, Calm1, Psmb7, Ccl27b, Rnd2, Pantr1, Rpl27a, Cnbp, Eif4a1, Dctn3, Zbtb18, H2bc27, Cct7,
Gstp1, Septin3, Eef1b2, Prdx2, Eef1g, Rbbp4, Camk2b, Rpl18, Eif3k, Fus, Prl2c3, Rps17
